# CPC004 A375 6H-cycloheximide-10.0

Organism: Homo sapiens
Source: Enrichr library LINCS L1000 Chem Pert
Set type: genes differentially expressed after treatment with a drug or compound
Resource: https://clue.io/

Up-regulated or higher (68):
GPR107 C11orf71 ECH1 AKR1A1 GPR22 XBP1 DKK3 IL16 ENPP1 CKB RAD50 HEMK1 CCR9 KIF5C NIPSNAP1 AKT1 BCLAF1 AURKA APMAP ALDH7A1 INKA2 DPM2 CHD8 H2BC4 FAIM
UTP14A HOMER2 ATP2B3 GALNS NALF2 GINS2 RAB3GAP2 FGF5 RASGRP2 CARMIL1 NFIB CENPS ZXDB AMDHD2 CDKN2D DPT CCND2 APPBP2 PRCP FAM149B1 HLA-DRA FAM174C ADCYAP1 ADGRL4 ATP2C1
ATP2B1 PNP JPT2 NRF1 ADAMTS7 C6orf62 ODR4 CCDC59 ELAC2 CDC14B ATXN2L TAF1A EI24 PPIL2 RFC5 BAG4 NALF1 RASA1

Down-regulated or lower (42):
- CASKIN2 (CASK interacting protein 2)
- ENOPH1 (enolase-phosphatase 1)
- AURKA (aurora kinase A)
- CRISP3 (cysteine rich secretory protein 3)
- TOX4 (TOX high mobility group box family member 4)
- IGHM (immunoglobulin heavy constant mu)
- IPO9 (importin 9)
- PLK1 (polo like kinase 1)
- IDH2 (isocitrate dehydrogenase (NADP(+)) 2)
- CENPC (centromere protein C)
- ZYX (zyxin)
- HOXD10 (homeobox D10)
- CTNNA1 (catenin alpha 1)
- BCR (BCR activator of RhoGEF and GTPase)
- DBP (D-box binding PAR bZIP transcription factor)
- DICER1 (dicer 1, ribonuclease III)
- CTSD (cathepsin D)
- DAXX (death domain associated protein)
- CREBBP (CREB binding lysine acetyltransferase)
- MELK (maternal embryonic leucine zipper kinase)
- EML3 (EMAP like 3)
- COL18A1 (collagen type XVIII alpha 1 chain)
- CREB1 (cAMP responsive element binding protein 1)
- HSPH1 (heat shock protein family H (Hsp110) member 1)
- ZZEF1 (zinc finger ZZ-type and EF-hand domain containing 1)
- ASPN (asporin)
- ZNF586 (zinc finger protein 586)
- ZSCAN12 (zinc finger and SCAN domain containing 12)
- TMEM258 (transmembrane protein 258)
- KCNK7 (potassium two pore domain channel subfamily K member 7)
- ZNF365 (zinc finger protein 365)
- TIMM22 (translocase of inner mitochondrial membrane 22)
- DTL (denticleless E3 ubiquitin protein ligase adapter)
- PTK2 (protein tyrosine kinase 2)
- ZSCAN16 (zinc finger and SCAN domain containing 16)
- UBE2L6 (ubiquitin conjugating enzyme E2 L6)
- PSMB10 (proteasome 20S subunit beta 10)
- HFE (homeostatic iron regulator)
- SCP2 (sterol carrier protein 2)
- DMAC2L (distal membrane arm assembly component 2 like)
- HSPA13 (heat shock protein family A (Hsp70) member 13)
- DKC1 (dyskerin pseudouridine synthase 1)
